Organism: Homo sapiens
Source: Harmonizome dataset Carcinogenome Chemical Perturbation Carcinogenicity Signatures
Set type: small molecule perturbation
Association: gene-small molecule perturbation associations by differential expression of gene following small molecule perturbation
Measurement: gene expression by L1000 assay

Increased expression (57):
- CDC45 (cell division cycle 45)
- CYCS (cytochrome c, somatic)
- CBR3 (carbonyl reductase 3)
- BACE2 (beta-secretase 2)
- SATB1 (SATB homeobox 1)
- HERC6 (HECT and RLD domain containing E3 ubiquitin protein ligase family member 6)
- ATP11B (ATPase phospholipid transporting 11B (putative))
- ADRB2 (adrenoceptor beta 2)
- USP6NL (USP6 N-terminal like)
- UGDH (UDP-glucose 6-dehydrogenase)
- CCL2 (C-C motif chemokine ligand 2)
- MELK (maternal embryonic leucine zipper kinase)
- ANO1 (anoctamin 1)
- RFNG (RFNG O-fucosylpeptide 3-beta-N-acetylglucosaminyltransferase)
- HLA-DRA (major histocompatibility complex, class II, DR alpha)
- MTERF3 (mitochondrial transcription termination factor 3)
- CCP110 (centriolar coiled-coil protein 110)
- KEAP1 (kelch like ECH associated protein 1)
- GDPD5 (glycerophosphodiester phosphodiesterase domain containing 5)
- SLC2A6 (solute carrier family 2 member 6)
- TXNRD1 (thioredoxin reductase 1)
- TWF2 (twinfilin actin binding protein 2)
- RAP1GAP (RAP1 GTPase activating protein)
- P4HA2 (prolyl 4-hydroxylase subunit alpha 2)
- PCK2 (phosphoenolpyruvate carboxykinase 2, mitochondrial)
- CHN1 (chimerin 1)
- CRTAP (cartilage associated protein)
- PMM2 (phosphomannomutase 2)
- ADGRE5 (adhesion G protein-coupled receptor E5)
- DDTL (D-dopachrome tautomerase like)
- LPGAT1 (lysophosphatidylglycerol acyltransferase 1)
- EIF4EBP1 (eukaryotic translation initiation factor 4E binding protein 1)
- ABCB6 (ATP binding cassette subfamily B member 6 (LAN blood group))
- CEBPZ (CCAAT enhancer binding protein zeta)
- PHGDH (phosphoglycerate dehydrogenase)
- PYCR1 (pyrroline-5-carboxylate reductase 1)
- NUCB2 (nucleobindin 2)
- SLC46A3 (solute carrier family 46 member 3)
- STXBP2 (syntaxin binding protein 2)
- OAS2 (2'-5'-oligoadenylate synthetase 2)
- MTHFD2 (methylenetetrahydrofolate dehydrogenase (NADP+ dependent) 2, methenyltetrahydrofolate cyclohydrolase)
- EML3 (EMAP like 3)
- IMPA2 (inositol monophosphatase 2)
- YTHDF1 (YTH N6-methyladenosine RNA binding protein F1)
- INPP1 (inositol polyphosphate-1-phosphatase)
- SLC43A1 (solute carrier family 43 member 1)
- AFG3L2 (AFG3 like matrix AAA peptidase subunit 2)
- NR0B2 (nuclear receptor subfamily 0 group B member 2)
- P4HTM (prolyl 4-hydroxylase, transmembrane)
- NIPSNAP1 (nipsnap homolog 1)
- ISG15 (ISG15 ubiquitin like modifier)
- FCHSD2 (FCH and double SH3 domains 2)
- BDH1 (3-hydroxybutyrate dehydrogenase 1)
- GCH1 (GTP cyclohydrolase 1)
- OSBPL3 (oxysterol binding protein like 3)
- NARS1 (asparaginyl-tRNA synthetase 1)
- FOXO4 (forkhead box O4)

Decreased expression (59):
- ST6GALNAC2 (ST6 N-acetylgalactosaminide alpha-2,6-sialyltransferase 2)
- GOLT1B (golgi transport 1B)
- CD320 (CD320 molecule)
- ARID5B (AT-rich interaction domain 5B)
- LDHD (lactate dehydrogenase D)
- ZNF274 (zinc finger protein 274)
- TARBP1 (tRNA guanosine 2 -O-methyltransferase TARBP1)
- COG7 (component of oligomeric golgi complex 7)
- CDC20 (cell division cycle 20)
- TLE1 (TLE family member 1, transcriptional corepressor)
- VAT1 (vesicle amine transport 1)
- RAI14 (retinoic acid induced 14)
- CDK1 (cyclin dependent kinase 1)
- AURKB (aurora kinase B)
- RFC2 (replication factor C subunit 2)
- ITGAE (integrin subunit alpha E)
- NVL (nuclear VCP like)
- GPR63 (G protein-coupled receptor 63)
- PLK1 (polo like kinase 1)
- TCEAL4 (transcription elongation factor A like 4)
- MAP2K5 (mitogen-activated protein kinase kinase 5)
- PSRC1 (proline and serine rich coiled-coil 1)
- CCNB1 (cyclin B1)
- PPP1R13B (protein phosphatase 1 regulatory subunit 13B)
- CCN3 (cellular communication network factor 3)
- SNX11 (sorting nexin 11)
- CDC25B (cell division cycle 25B)
- NGRN (neugrin, neurite outgrowth associated)
- HAT1 (histone acetyltransferase 1)
- OPRK1 (opioid receptor kappa 1)
- ETS1 (ETS proto-oncogene 1, transcription factor)
- BUB1B (BUB1 mitotic checkpoint serine/threonine kinase B)
- LSM6 (LSM6 homolog, U6 small nuclear RNA and mRNA degradation associated)
- HSPB1 (heat shock protein family B (small) member 1)
- STMN1 (stathmin 1)
- AZGP1 (alpha-2-glycoprotein 1, zinc-binding)
- GRB7 (growth factor receptor bound protein 7)
- CCNA2 (cyclin A2)
- ST7L (suppression of tumorigenicity 7 like)
- MYBL2 (MYB proto-oncogene like 2)
- CCDC106 (coiled-coil domain containing 106)
- PCDH8 (protocadherin 8)
- ANGPT4 (angiopoietin 4)
- DDX3Y (DEAD-box helicase 3 Y-linked)
- PGAM4 (phosphoglycerate mutase family member 4)
- WNT6 (Wnt family member 6)
- EPHA7 (EPH receptor A7)
- PARPBP (PARP1 binding protein)
- SMIM40 (small integral membrane protein 40)
- GDPD3 (glycerophosphodiester phosphodiesterase domain containing 3)
- TSSC4 (tumor suppressing subtransferable candidate 4)
- BIRC5 (baculoviral IAP repeat containing 5)
- CMAS (cytidine monophosphate N-acetylneuraminic acid synthetase)
- NRCAM (neuronal cell adhesion molecule)
- ANXA1 (annexin A1)
- SOCS2 (suppressor of cytokine signaling 2)
- SASH1 (SAM and SH3 domain containing 1)
- DNAJB6 (DnaJ heat shock protein family (Hsp40) member B6)
- IRS4 (insulin receptor substrate 4)

Gene list: CRCGN008_HEPG2_24H:P01
tricresyl phosphate 40.0 um perturbation at 24 h in HEPG2 (Carcinogenome)
